estrogen (estradiol) (tamoxifen  GSE26459 mcf7:45
Homo sapiens, Enrichr library MCF7 Perturbations from GEO

Study: GSE26459
Set type: genes differentially expressed in MCF7 cells after a perturbation
Resource: http://www.ncbi.nlm.nih.gov/geo/

Up-regulated or higher (245):
ABCA3 ACLY ACOT4 ACTN4 ADRA2A AEN ALYREF ARF5 ARHGEF26 ARMCX3 ARMCX6 ARPC2 ATP5F1E B4GALT1 BAG1 BOD1 BOP1 BRI3BP C19orf48P CA12 CALM1 CBX4 CCND1 CCT3 CEBPB
CISD1 CKS2 COPS9 COX8A CSK CYP51A1 DARS1 DDX21 DDX24 DEGS2 DKC1 DNAJB9 DNTTIP2 EBAG9 EEF1A1P9 EEF1D EEF1G EEIG1 EGR3 EIF3E EIF3G EOLA1 EOLA2 ETNK2 FABP5
FADS1 FAM32A FASN FAU FDFT1 FEN1 FHL2 FKBP4 GAB2 GARS1 GLA GPHRA GRPEL1 GSTM3 GUCD1 HLA-DRB1 HLA-DRB5 HMGN2 HNRNPAB HSD17B7 HSP90AA1 HSPA5 HSPA8 HSPB8 IGFBP4
IRX3 ITPK1 JUND KCNK6 KLF10 KPNA2 KPNB1 KRT13 KRT18 KRT19 KRT8 LARP1 LINC01588 LOC100287525 LOC100507328 LOC440434 LOC93622 LY6E LYAR MANEAL MAPT MED13L MEPCE MID1IP1 MIF
MIR1244-3 MLPH MREG MRFAP1 MSMO1 MYC NCOA4 NDUFB5 NHERF1 NHP2 NME1-NME2 NPEPPS NPM1 NPY1R NRIP1 PABPC4 PAK4 PARD6B PFN1 PGLYRP2 PHLDA1 PIK3R1 PODXL POLE3 PPIF
PPM1E PPP2R2C PRELID1 PREX1 PRMT6 PSMC5 PTGES PTMA PTMAP5 PTP4A2 PTRH2 RAD51C RAI14 RAN RETREG1 RHOD RIOX1 RPL12 RPL14 RPL21 RPL23A RPL24 RPL26 RPL27 RPL28
RPL30 RPL34 RPL35 RPL35A RPL36A RPL37A RPL38 RPL39 RPL4 RPL41 RPL5 RPL7A RPL8 RPL9 RPLP0 RPP40 RPS12 RPS13 RPS14P3 RPS16 RPS18 RPS19 RPS2 RPS20 RPS21
RPS24 RPS26 RPS27 RPS27A RPS29 RPS3 RPS3A RPS4X RPS5 RPS6 RPS7 RPS9 RPSA RRS1 SCD SEC61A1 SET SETP4 SF3B4 SF3B5 SFN SH3BP5 SIAH2 SINHCAF SLC22A5
SLC25A25 SLC2A1 SLC38A2 SLC3A2 SLC52A2 SLC7A2 SLC7A5 SNRPD2 SNRPD3 SRM SRSF2 STARD10 STC2 STRA13 SUB1 SULF2 SYBU TFAP2C TFF1 TIPARP TMA7 TMEM164 TMEM64 TPBG TPD52L1
TPT1 TRMT10C TSEN34 TSKU TSPYL5 TUBA1B TUBA1C TUFM TXNDC5 UBE2S UGCG UNG USF2 WFS1 XBP1 YBX1 YWHAZ ZCCHC17 ZMYND19 ZNF703

Down-regulated or lower (355):
MALAT1, MGST1, CD63, RPL19, MORF4L1, DDOST, SEC22B, ROMO1, SYNGR2, RPL7L1, RAB5C, S100A6, USP10, CLTC, OAT, TMED4, PKM, CHTF8, EPCAM, PPT1, RNF43, LGALS3, HACD3, PFN2, EIF3CL,
TPM4, ID2, UQCRC1, CTNNA1, HIGD2A, DSTN, C8orf82, PALLD, PPP3CA-DT, PLK2, HSPD1, ECH1, NDUFA12, RHOC, RPL13, PFDN5, ATP5PD, FOXA1, AHCYL1, SRSF9, EEF1A2, ATIC, SH3BP4, RTL8A, ZNF217,
PCBP1, NAA38, DUSP2, HSPA1B, H3-3B, BCAR3, MRPL3, TMED10, SLC25A39, CCT8, CRABP2, ARFIP2, RPL17, CERS2, EPPK1, GRB2, NME7, SLC39A11, ALCAM, H2BC7, WDR45B, ATP6AP1, MEST, HACD2, P2RY6,
LXN, WASHC4, NDUFB4, EIF3I, SLC25A5, S100A10, MYO5C, PHB1, RPL3, H2AC19, EIF4A3, TARP, SCRN1, BTF3, CLIC1, PAWR, RTL5, DCAF6, PABPC3, NDUFA1, RPS11, PPP1CB, RACK1, RPS25, MIR21,
FBL, HILPDA, RPS6KB1, BASP1, NCOA3, DNAJC1, ENO1, RNASEK, IRF2BPL, DANCR, MRPL9, IDH1, TPD52, RPS8, SQLE, HSPE1, NVL, GPRC5A, SLMO2-ATP5E, G6PD, DHX15, MISP, YWHAE, AP1S1, NCSTN,
LDHA, DCXR, FBP1, KDELR1, NDUFS3, SKP1, COMT, FTH1, SNHG6, RPL13A, ATP1B1, H1-0, GHITM, CSRP1, HERC2, RPL6, IMPDH2, AKT1, DNAJB1, CIB1, MEAF6, JUP, FAM107B, GALNT1, CMTM4,
ADIPOR2, TOB1, CAPNS1, CCDC6, RASD1, NFKBIA, DBI, COX4I1, NELFCD, H3P6, KIF5B, ACTG2, RPL11, CTTN, RND3, MYL12A, HDGF, LAPTM4B, CD81, BAG6, AHSA1, MT-CO1, CLDN3, TMEM150C, PSMA6,
TMSB4X, MT-ND3, EEF2, EIF3H, CFL1, EFHD1, ACTG1, BZW1, REEP5, PSMB4, H2BC6, MT-ATP6, NOP53, IGFBP2, DSTNP2, TRIB3, PGK1, ACTA2, EBP, NME4, ACTB, SUMO2, BRIP1, BAMBI, LYPD3,
VMP1, RHOA, ANXA2, GATA3, ZYX, C19orf53, STOML2, ATP5MK, ERGIC1, PRR15, TOP2B, CST3, EPR1, NQO1, MYADM, CS, SRP14, HSPB1, TRIM37, CLEC3A, TMEM203, MYH9, DNMT3B, TOP1, WDR83OS,
FTO, PNRC1, PRR15L, TUBB3, TMEM147, NPTN, NRAS, CDH3, RPL23, PPP3CA, MRPS35, ATP5F1C, OSBPL9, LRATD2, BCL3, CHP1, DKK1, KRT80, ZFAS1, SOD1, ADIPOR1, BCAS2, NAP1L1, TXNRD1, UBC,
ZNG1A, BCAP31, GNB1, ATP6V0C, PCBP2, GGCT, DDR1, JTB, ETFA, S100A11, BRD2, TMEM97, H2BC12, CD9, EFNA1, LDOC1, OAZ1, MCCC2, TTC3, IMP3, TUFT1, PSMB6, CYC1, STK38L, HNRNPH1,
COXFA4, ST3GAL5, PPP2R1A, GPI, SEPHS2, NDUFC2, SEC11A, SERINC3, SERINC5, SPDEF, PARK7, TRPS1, FLNA, GABARAP, DEGS1, LOC100505937, AGO2, LOC100505497, COX6A1, RPL13AP6, PLEKHF2, ID1, S100A16, IMPDH1, ID3,
CTDSP1, RTN4, PHB2, SLC25A3, SPRED3, TUBB4B, IFT25, RAD21, TFAP2A, MYL12B, UQCRH, RAB1B, CRYBG1, CLU, CD24, MT-ND4, ZMYND11, GSE1, DDIT4, SYTL2, MCM2, SH3BGRL, IER3, SMTN, RPL15,
CORO1B, NBPF20, PSMC3, ACTBP9, SUMO4, HSPA1A, ATP5MJ, CSDE1, IFI30, TMBIM6, MYO1B, MPHOSPH10, LITAF, ATP6V1F, PTPA, TUBB, MTCH1, GPX4, NDUFB10, MT-ND2, RASSF3, RPL22, CKMT1A, UBL3, LAMTOR5,
RBM4, DHCR24, CLIC4, STRAP, COX6B1
